Organism: Homo sapiens
Source: Harmonizome dataset Tahoe Therapeutics Tahoe 100M Perturbation Atlas
Set type: drug perturbation
Association: gene-drug perturbation associations by differential expression of gene following drug perturbation
Measurement: gene expression by RNA-seq

Increased expression (100):
TMSB10, MT2A, LOC112694756, RPL35A, GRAMD1B, ACTG1, RPS3, RPL37A, TPT1, KRT18, HSP90AA1, THSD4, ENO1, LDHA, SEC61G, B2M, RPLP1, MYH9, CEMIP, RNF213, GPRC5A, FTL, PTMA, HSPA8, INTS6,
PKM, RPL31, SRRM2, RPS25, MCL1, RPL37, PLEC, ASPH, RPL11, RPS6, EGR1, STC1, HSP90B1, CST3, CEACAM5, RPS27, CALM1, HIVEP2, RPS17, PITPNC1, HLA-B, FTH1, EEF2, SMAD3, CEACAM6,
TNIP1, RPL19, RPS8, IFI6, HOMER1, RPL23, RPS12, ANKRD11, KRT8, CAPZA2, RPS19, RPS27A, HNRNPA2B1, S100P, HSP90AB1, AREG, IGFBP3, RPS24, ARIH1, RPLP2, HNRNPH1, RPL36, RPL7, NTSR1, CIB1,
RPL34, YWHAB, RPL3, KCNMA1, NR4A1, SHANK2, SLTM, MAP7, RPL9, RPS14, RPS29, RACK1, SP100, ZSWIM6, RPL12, PDE4D, SON, ATP1B3, RPLP0, NFKBIZ, AKAP12, STAT1, APLP2, RPS13, BCAR3

Decreased expression (100):
ERO1A, TMEM165, NAMPT, BRWD1, RICTOR, PTGS2, SEC31A, H1-0, FAM13A, RBPJ, FHIP1A, NGLY1, CAMTA1, PATJ, KDM2A, BIRC6, WASF2, PTPN12, BRWD3, SUCO, USP34, P4HA1, TXNRD1, ZMYM2, MARK3,
LRP1B, ARID2, OSMR, ANKHD1, SPAG9, WDR45B, JMJD1C, HSPA5, SBF2, TMTC2, SRP54, MGAT4C, RASA2, AKR1C1, MARF1, TPD52, STRN3, RAB1A, MON2, KMT2E, GSK3B, ADAM17, ASH1L, CCNL1, OGA,
ZBTB20, GCLC, DDX17, FNIP1, ZC3H11A, ITFG1, PUM2, ZNF292, KDM5B, UBA6, SEC24A, UVRAG, GORASP2, KANSL1, RAB27B, CD55, NIPBL, HELZ, RIN2, TFG, SCD, RAP1B, CCNI, ARRDC3, ZFC3H1,
BLZF1, DNAJC3, RNF145, REL, KMT2A, MAP4K3, MXI1, NEK7, SEC24D, ANO6, CPEB2, ZFAND6, BBX, ATP13A3, FRY, ABLIM1, HDLBP, ARFGEF2, SLMAP, TENT5A, ZFR, TAOK1, PPP2R2A, MINDY2, TLK1

Gene set: Oxaliplatin_NCI-H1573
Oxaliplatin perturbation in NCI-H1573 cell line (Tahoe Therapeutics)
